LRRK2 dominant negative mutation - G2019S heterozygous human GSE33298 sample 1739
Homo sapiens, Enrichr library Gene Perturbations from GEO

Study: GSE33298
Set type: genes differentially expressed after knockdown, knockout, mutation or overexpression of the named gene
Resource: http://www.ncbi.nlm.nih.gov/geo/

Up-regulated or higher (318):
ABCA5, ABCA6, ABCA8, ABI3BP, ACAN, ACKR4, ADA, ADAMTS3, ADGRG6, ADGRL2, ADH1B, ADRA2A, AGTR1, AKAP12, AKR1C1, AKR1C2, AKR1C3, ALDH1A3, ALDH2, ANGPTL2, ANK3, ANXA3, APOL1, ARHGAP26, ARHGAP6,
ARHGEF2, ARHGEF3, ARL4C, ASAP3, ASNS, ASPA, ASS1, ATF3, ATF5, B3GALT2, BAMBI, BANK1, BDKRB2, BEX1, BHMT2, BST1, BST2, C1R, C1RL, C1S, C3, CACNB4, CADPS2, CAVIN2, CBS,
CCDC102B, CCDC69, CCL2, CCN3, CCN5, CCND2, CCNL1, CCPG1, CCR10, CD36, CDC42EP2, CDC50B, CDH10, CDH13, CDH18, CDH6, CEBPG, CELF2, CFD, CHI3L1, CHRDL1, CLEC3B, CLIC2, CMKLR2, CNTLN,
COL15A1, COL16A1, COL21A1, COL4A1, COL4A5, COL5A3, COPG2IT1, COX7A1, CPQ, CPZ, CREG1, CRLF1, CSGALNACT1, CSTA, CTH, CTSC, CXCL2, CXCL3, CYTL1, DAAM1, DAAM2, DCLK1, DCN, DDIT3, DDIT4,
DENND2D, DEPTOR, DHRS3, DOK5, DPP4, DYNC2H1, ECHDC3, ECM2, EFEMP1, EFNA5, EFNB2, EGR2, EIF4EBP3, ENOX1, ENPP2, EREG, EVI2B, FABP3, FAM110B, FAP, FBN2, FGL2, FOS, FOSB, FRMPD4,
FZD4, GALNT12, GASK1B, GATA6, GCH1, GDF15, GEM, GPNMB, GPRC5B, GPX3, GSAP, GTF2H2B, GUCY1B1, GYPC, HCLS1, HES1, HMBOX1, HNMT, HS1BP3, HSPBAP1, ICAM1, IFI27, IFI30, IFITM1, IGFBP4,
IGFBP5, IL18R1, IL6, INHBE, IRF1, ITGA8, JADE1, JAG1, JUNB, KCND2, KCNE4, KCNK15, KCTD12, KIT, KLF10, KLF11, KLF4, KLF9, KRT14, LAMC1, LGALS3BP, LIF, LIMS2, LIPC, LITAF,
LRRC17, LRRC2, LRRC32, LSAMP, LTBP1, LXN, MAN1C1, MAP3K7CL, MAP3K8, ME3, MEOX2, MEST, MFAP4, MGP, MID1, MKNK2, MSC, MTHFD2, MXI1, MYOZ2, NFIB, NFIL3, NIBAN1, NID2, NLGN4X,
NME5, NMI, NPAS2, NR4A2, NRXN3, NUPR1, OGN, OLFML1, OLFML2A, OMD, OR2A9P, OSMR, OSR2, PALMD, PCK2, PDE1A, PDE1C, PDGFD, PELI2, PHGDH, PIM1, PIR, PKP4, PLA2G4A, PLA2G4C,
PLAAT4, PLCL1, PLPP2, PLPPR4, PLSCR1, PLSCR4, PMP22, PNMA2, POM121L9P, POSTN, PPIC, PPL, PRPH2, PSAT1, PSG2, PTER, PTGDS, PTX3, RAB29, RAB33A, RABGAP1, RARRES1, RASGRP1, RBPMS, RCAN2,
RELN, RNASET2, ROR1, RPS6KA2, SCN3A, SCN9A, SCRG1, SECTM1, SEMA5A, SERPINB2, SERPING1, SFRP4, SGCG, SGK1, SLC1A3, SLC1A5, SLC43A1, SLC46A3, SLC6A15, SLC7A5, SLC7A7, SLIT3, SMPDL3A, SNED1, SNHG17,
SNX16, SOBP, SOD2, SORBS2, SPOCK1, SPON2, SQOR, SRGN, STAC, STAT1, STAT4, STK32B, STRN3, SVEP1, SYBU, TAPBPL, TFPI, TGFBR3, THAP9-AS1, THBS2, TMEM268, TMEM45A, TNFAIP3, TNFAIP6, TNXA,
TP53TG3B, TPD52L1, TRIB1, TRIB3, TRPC4, TUFT1, TXNIP, UPP1, VEGFA, VSNL1, VSTM4, WDR19, WLS, WNT2, ZFP36, ZHX2, ZNF232, ZNF423

Down-regulated or lower (282):
ACAT2, ACTC1, ADGRE5, AK5, ALDH1A1, ANGPT1, ANP32E, ANTXR1, APOBEC3B, ARHGAP22, ASPM, ATAD2, ATP1B1, AUNIP, AURKA, AURKB, BEX4, BIRC5, BMAL2, BUB1B, CADM1, CAMK2N1, CAPG, CCNA2, CCNB1,
CCNB2, CCND1, CCND3, CCNE2, CD14, CDA, CDC20, CDC45, CDC6, CDCA3, CDCA8, CDH4, CDK1, CDKN3, CENPA, CENPE, CENPF, CENPM, CENPN, CENPU, CEP55, CHST15, CIT, CKAP2, CKB,
CLGN, CNIH3, COL11A1, CPED1, CPNE1, CRIP1, CRIP2, CSPG4, CXCL14, DEPDC1, DIRAS3, DLEU2L, DLGAP5, DNAJC22, DNAJC9, DTL, DUSP10, DUSP4, E2F8, EFHD1, EHD3, ELP5, EMCN, ENPP1, EPHA2,
EPHA3, ERCC6L, ESPL1, EXO1, EXOSC9, EYA2, EZH2, FABP5, FANCI, FEN1, FGF5, FOXF1, FOXL2, FOXM1, GABBR2, GABRA5, GALNT6, GCNT1, GINS1, GINS2, GIPC2, GPC4, GRAMD1C, GRB14, GRP,
GSTM5, GTSE1, GYS1, H3C10, HAPLN1, HAS2, HELLS, HJURP, HMGA2, HMGB3, HMMR, HOXB6, HOXB7, HOXC10, HOXC4, HOXC6, HOXD10, HOXD11, HS3ST3A1, HSPB3, HTR2A, ID1, IL13RA2, IL7R, ITGA3,
ITGA6, JPT1, KCNMB4, KCNS3, KIF11, KIF14, KIF15, KIF18A, KIF18B, KIF20A, KIF20B, KIF23, KIF2C, KIF4A, KIFC1, KRT19, KRT33A, KRT34, KRTAP1-1, LGR5, LIMCH1, LIN7B, LMNB1, LMO7, LPXN,
LRP8, LRRC15, MAB21L1, MACIR, MAD2L1, MAFB, MALL, MAP3K5, MATN2, MCAM, MCM10, MCM5, MEF2C, MELK, MICB, MKI67, MLLT11, MMP1, MMP3, MSX1, MT1M, MT1X, MT2A, MTUS2, MXRA5,
MYBL1, MYCBP, MYO10, MYRIP, NCAPD2, NCAPG, NCAPG2, NCAPH, NDC80, NDNF, NEDD4L, NEK2, NES, NET1, NPR3, NTF3, NUSAP1, OIP5, OXTR, PBK, PCLAF, PDCD1LG2, PDGFC, PDLIM1, PDZK1,
PEG10, PFKFB3, PHLDA1, PIEZO2, PIMREG, PITX2, PLAC8, PLCB4, PLEK2, PODXL, POLE2, POMZP3, PRC1, PRKAR2B, PSG4, PSG7, PSRC1, PTGER2, PTGER3, PTTG1, PTTG3P, RAB11FIP1, RAC2, RACGAP1, RAD51AP1,
RGCC, RIGI, RIPOR2, RNASEH2A, RNF128, RRM2, RRP7A, RUNX3, S100A2, SDC1, SERPINB7, SFRP1, SHCBP1, SHROOM2, SIGLEC15, SKA1, SLC24A3, SLCO2A1, SNAP25, SNCAIP, SOX11, SPAG5, SPC25, SPDL1, SST,
SSX2IP, ST6GALNAC5, STEAP1B, STIL, STMN1, STMN2, SYNDIG1, SYNPO2L, TACC3, TBX3, TCEAL2, THBD, TJP2, TK1, TMEM158, TMEM35A, TMSB15A, TNIK, TOP2A, TPX2, TRIP13, TSPAN13, TTK, UBE2C, UCP2,
WFDC1, WNT5B, ZIC1, ZNF536, ZP3, ZWILCH, ZWINT
